Barrett's esophagus DOID-9206 human GSE34619 sample 453
Homo sapiens, Enrichr library Disease Perturbations from GEO

Study: GSE34619
Set type: genes differentially expressed in disease samples or models against controls
Resource: http://www.ncbi.nlm.nih.gov/geo/

Up-regulated or higher (309):
A4GNT, AADAC, ABCC3, ABCG2, ABHD2, ACER2, ACSL5, ACY1, ADAM28, ADGRG7, ADH1C, ADH4, ADH6, AFAP1-AS1, AGMO, AGR2, AGR3, AHCYL2, AKR1C3, AKR7L, ALDH1A1, ALDOB, ANG, ANKS4B, ANO5,
ANPEP, ANXA10, ANXA13, APOL1, ARFGEF3, ARHGAP26, ARHGAP42, ARHGEF38, ARL14, ASAP2, ATP2A3, ATP2C2, ATP7B, AZGP1, B3GALT5, BCAS1, BCL2L15, BIRC3, BPIFB1, BTNL3, BTNL8, C11orf24, C12orf75, C6orf58, C9orf152,
CA2, CADPS2, CALML4, CAPN13, CAPN9, CATSPERB, CCDC68, CCL28, CDC42BPA, CDH17, CDHR2, CEMIP2, CENPV, CFB, CFTR, CHKA, CHST5, CLCA1, CLDN18, CLIC6, CLMN, CLRN3, CMBL, CPS1, CREB3L1,
CTSE, CYP2C19, CYP2S1, CYP3A4, CYSTM1, DAPK1, DAZ2, DAZ3, DDX60, DDX60L, DGKD, DMBT1, DOCK5, DPP4, EDEM3, ELAPOR1, EPCAM, EPS8, EPS8L3, ERN2, F5, FABP1, FABP2, FAM177B, FAR2,
FBP1, FCGBP, FER1L4, FER1L6, FLRT3, FMO5, FMOD, FUT8, FZD5, GALM, GALNT4, GALNT6, GCNT1, GCNT3, GCNT4, GDA, GKN1, GKN2, GOLIM4, GOLM1, GPA33, GPR160, GRAMD1B, GSDMB, GUCY2C,
HEPH, HGD, HHLA2, HID1, HKDC1, HMGCS2, HNF1A-AS1, HNF4G, HOXB5, HOXB6, HSD17B11, HSD17B2, IGF2BP2, IGHA1, IGHD, IGHG1, IGHG4, IGHV3-48, IGKC, IGKV3-20, IGLJ3, IL17RB, IL2RG, IQGAP2, IRF8,
ITLN1, ITPR3, JCHAIN, KCNE3, KCNJ3, KCNK5, KCTD14, KDELR3, KRT20, KRT7, KRT8, LAMC2, LGALS4, LHFPL2, LIMA1, LIPF, LOC388022, LOC730102, LRRC31, LRRC66, LYZ, MAP3K13, MEP1A, MEP1B, MET,
MIA2, MIR192, MIR622, MISP, MLPH, MMP1, MRAP2, MS4A8, MSMB, MST1R, MUC1, MUC13, MUC17, MUC2, MUC3B, MUC5B, MUC6, MUCL3, MYO1A, MYO7B, MYRFL, NAPEPLD, NECTIN3, NMUR2, NOSTRIN,
NR3C2, NT5E, OCIAD2, OLFM4, OTC, PBLD, PDIA5, PDZK1, PGC, PIGR, PIP5K1B, PIWIL4, PKP2, PLA2G10, PLAAT4, PLAC8, PLCB4, PLCE1, PLCH1, PLEKHS1, PLS1, POSTN, PPARG, PRKCA, PRO2012,
PROM1, PRR15L, PTGER2, PTPRH, PTPRJ, PTPRK, PTPRR, RANBP17, RASSF6, REG3A, REG4, REP15, REPS2, RETREG1, RGS2, RHOBTB1, RHOU, RHPN2, RNASE1, RNF128, SCFV, SEL1L3, SELENBP1, SEMA4G, SERPINA1,
SGK2, SI, SLC10A5, SLC12A2, SLC17A4, SLC1A1, SLC26A3, SLC28A2, SLC37A1, SLC38A11, SLC39A14, SLC40A1, SLC41A2, SLC44A4, SLC4A4, SLC6A20, SLC7A7, SLC9A1, SLC9A2, SLC9A4, SMPD3, SPINK1, SPINK4, SULT1B1, SULT1C2,
SULT1E1, SYTL2, TCF7L2, TENT5C, TFF1, TFF2, TFF3, TLN2, TM4SF20, TM4SF4, TM6SF2, TMC5, TMC7, TMEM163, TMEM63A, TMPRSS15, TMPRSS3, TOX3, TRIM31, TRPA1, TSPAN1, TSPAN15, TSPAN3, TSPAN8, UGT2B15,
UGT2B7, UGT8, USH1C, VIL1, VILL, VNN1, VPS13C, VSIG1, XKR9

Down-regulated or lower (291):
A2ML1, ABLIM3, ABTB3, ACP3, ADH7, AHNAK2, AIF1L, ALDH3B2, ALOX12, ANKRD20A11P, ANKRD20A5P, ANKRD20A8P, ANKRD31, ANKRD35, ANKRD37, ANXA1, ANXA8, AQP3, ARHGAP10, ARK2N, ARLN, ATP13A4, ATP6V1C2, BARX2, BBOX1,
BEX4, BLVRA, BNC1, BNIP3, BNIPL, CAB39L, CAPNS2, CD109, CDA, CERS3, CFAP20DC, CGNL1, CLCA2, CLCA4, CLDN17, CLIC3, CLIP4, CNFN, CNN3, CPA4, CRABP2, CRCT1, CRISP3, CRNN, CRYAB,
CRYBG1, CSTA, CSTB, CTTNBP2, CWH43, CXCR2, CYP4B1, CYP4F22, DAPL1, DAPP1, DENND2C, DIO2, DKK1, DMKN, DNAJB1, DOCK9, DSC2, DSC3, DSG1, DSG3, DSP, DUOX1, DUSP14, DUSP5, DYNAP,
ECM1, EHD3, ELL2, ELOVL4, EMP1, ENDOU, EPGN, EPHX3, EREG, ERO1A, ETNK2, FABP5P3, FAM25C, FAT2, FGFBP1, FLG, FMO2, FRMD6, GABRE, GBP6, GJA1, GJB2, GJB5, GJB6, GLTP,
GM2A, GNA15, GPNMB, GPR15LG, GPR87, GRHL1, GRHL3, GRPEL2, GSDMC, GYS2, HCAR3, HILPDA, HOPX, HSPA4L, HSPB8, HYCC1, IGFL1, IKZF2, IL18, IL1A, IL1RAP, IL1RN, IL20RB, IL36A, IVL,
KLF8, KLK10, KLK12, KLK13, KPRP, KRT1, KRT13, KRT14, KRT15, KRT16, KRT16P3, KRT24, KRT4, KRT5, KRT6A, KRT6B, KRT6C, KRT78, KRTDAP, LGALS7B, LOC441178, LPAR3, LPAR6, LPIN1, LRRK2,
LY6D, LYPD3, MAB21L3, MAB21L4, MAL, MIR205HG, MIR224, MIRLET7C, MOSPD1, MOXD1, MPP7, MREG, MUC21, MXD1, NABP1, NAGK, NAMPT, NCCRP1, NIBAN2, NMU, NPR3, NUCB2, OGFRL1, PADI1, PALMD,
PAX9, PDZD2, PERP, PGD, PGLYRP3, PHLDA1, PI3, PIM1, PKP1, PLS3, PLXDC2, PMAIP1, PNLIPRP3, PPL, PPP1R3C, PPP2R2C, PRDM1, PRKCH, PRSS27, PTN, PTPN13, PTPRZ1, PYGL, RAB38, RAET1E,
RANBP9, RBP7, RHCG, RNASE7, RND3, RNF217, RORA, RRAGD, S100A11, S100A12, S100A16, S100A2, S100A8, S100A9, SACK1A, SAMD9, SASH1, SBSN, SCEL, SCNN1B, SDR9C7, SERPINB11, SERPINB12, SERPINB13, SERPINB2,
SERPINB3, SERPINB4, SERPINB5, SESN3, SFN, SFTA2, SLC10A6, SLC16A6, SLC16A7, SLC1A3, SLC24A3, SLC39A2, SLC7A2, SLC7A5, SLC9A9, SLPI, SLURP1, SNORD116-21, SNORD64, SOX2, SPINK5, SPINK7, SPRR1A, SPRR1B, SPRR2A,
SPRR2B, SPRR2E, SPRR3, SRPX2, SULT2B1, SUSD4, TACSTD2, TCP11L2, TFAP2C, TGM1, TGM3, THSD4, TIAM1, TMEM154, TMEM40, TMEM79, TMPRSS11A, TMPRSS11B, TMPRSS11D, TMPRSS11E, TMPRSS11F, TP53AIP1, TP63, TPD52L1, TPRG1,
TRIM29, TRIP10, TRPS1, TTC9, UPK1A, VAT1, VLDLR, VSIG10L, VSNL1, WNT5A, XG, YOD1, ZNF185, ZNF426, ZNF431, ZNF750
